Organism: Homo sapiens
Source: Enrichr library LINCS L1000 Chem Pert
Set type: genes differentially expressed after treatment with a drug or compound
Resource: https://clue.io/

Up-regulated or higher (189):
ALG12, TPM1, AKR1C2, CXCL11, ATP11B, RPS5, HNRNPH2, CTBP2, EPN2, GRID2, HLF, GDI2, CDH3, UBE2C, PATJ, GCFC2, MIIP, EI24, FAM3A, P4HA2, SDHAF3, EDA, BRD3OS, GTF2F1, HBEGF,
BTNL2, CRTAP, MAIP1, FSCN1, RRAGA, CCND1, CACNG4, CORIN, DCAF10, COQ8A, EIF5, DSG1, FRS3, ABHD2, ALOX15, HHLA1, MPIG6B, ENTREP3, CASP6, UBQLN2, POLE2, ASRGL1, DOCK9, PLS1, BBLN,
GAPVD1, UTP25, C2CD5, AKT1, CPA4, ABI3BP, SGF29, SYNGR3, CHST5, ADCY2, MISP, CSDE1, ESR1, ARHGEF3, CZIB, POU3F2, TRAP1, DAPK1, APEH, AGPAT1, CPED1, MVB12B, ATP2B1, TOX4, PLCE1,
CCDC86, SLC25A13, ITGB5, TCERG1, COLGALT2, PROS1, PRKAG2, PKP3, DRD2, ADH5, DDX31, BTF3P11, ANKRD26, ELAVL1, GAR1, GRIK1, JPT2, CCL25, DDX18, FBXL12, STAT3, FBXO9, PCLAF, ACP2, OAT,
GPC4, HDAC1, ENSA, APOE, DMPK, GFI1, EPOR, AK2, KIF15, ENDOU, STIMATE, DCTN5, CAV2, AKR1C3, NOSIP, DYNC2LI1, NPM1, VWA7, GRSF1, BCL2L14, GPD2, FOXRED2, ANP32A, COL8A2, CBLL1,
FERRY3, CDKN2D, PPARG, PCDH7, ABAT, PAX4, CHRNA9, MAGOHB, HCRTR2, DSE, DNMT3L, THAP11, GALK1, ARHGAP28, CLN5, ASCL1, SPATA6, CLINT1, ABI2, CEP76, ALDH7A1, ACTL7A, GTF2H3, ID2, GLUL,
CDHR1, HSD17B11, NPM3, GREM2, DHX9, PTK2B, ERLIN1, EDEM3, GTSE1, CREBL2, CCR3, CEP83, ICA1, TMEM39B, SMC1A, CDC40, LIMCH1, RASGRP2, ETV5, ACP1, H4C1, PSORS1C2, EZH1, HEMK1, AP2S1,
MNAT1, UNC93B1, ZWINT, PGGHG, TRMO, TMEM94, RPA2, ABR, CPD, CCDC144A, AGO2, SLC27A3, ALG8, CDC42EP1

Down-regulated or lower (268):
PTPRC, ANKLE2, ATP6V0A1, CCZ1, FDFT1, RPL39L, CENPA, ATP8B4, ARHGAP25, ATP2B1, ANO10, CIC, EPHA4, C2CD2, GMIP, CASP10, DCAKD, AP1S2, TRAM2, AURKA, ITGB5, PUF60, H2BC5, FBXW10B, ACOT13,
SACK1E, ADRB2, CLEC5A, EXOSC2, DNAJC1, C22orf31, CD84, CCNK, ADCY1, ANKRD36BP2, ANKRD27, CDK10, CLN3, ACTR3, FBXO5, ACAD8, AAK1, EGFR, CETP, GPLD1, COL16A1, COA1, GUCY1A2, ARHGAP26, PSME2,
DUSP3, LSR, ARHGEF10, BCL6, ECEL1, FERMT2, EIF4G1, HNRNPC, DNPH1, CLEC16A, GABRR2, COX5B, CD69, CAPRIN2, GTF2A1, ARMCX5, GMNN, CSE1L, GZMH, FXYD3, AP1S1, GABRG2, DDOST, AP4S1, ARMC9,
CDH18, H2AC4, H2AZ2, KIFBP, CACNG1, RTL10, MELK, ALOX5AP, ACTB, ACSBG1, CDK2, CADM4, ADGRE3, PEX11A, GPR25, CASK, CCNC, BABAM2, RAB27A, CDC14A, CALR, CD47, ARHGDIA, CYP2C9, AGGF1,
ST3GAL5, ETV5, EBP, RAC2, LINC01558, CHST3, OXCT1, GFI1B, ARL1, ASAP3, AICDA, SHC1, CHD9, FGF18, TIMM17B, HPGDS, GPATCH3, GMPR2, COPE, MTA1, ARFIP1, NIBAN1, GRK3, PCM1, COX6A1,
ENOPH1, DYRK1B, COL10A1, EML3, CYLD, CDC42EP3, FLAD1, LRRC41, CHRNA4, CDHR5, ALOX5, CDC16, CABP1, NMT1, CYP1A1, CRYBB1, FRAT1, FAM215A, FGFR3, BCAR3, DDX27, BTN3A1, DKC1, ARMC8, HROB,
CD86, GML, FOLH1, FUT2, HES1, WASF3, CNTLN, SATB1, DDX5, CD6, COL5A1, ARHGEF40, TFDP1, GNB3, IKBKE, ZC2HC1C, ASB1, ANXA3, FUBP1, COL11A1, CDKL5, TXNL4B, ANXA5, PAFAH1B3, DBN1,
FRAT2, RADX, STAT5B, ABHD2, ADGRB3, GABRA5, AKTIP, TGFBR2, GNAS, PRUNE1, DHRS9, DUSP4, AMD1, FLJ11292, H2BC9, GTF2H4, ABCD1, CACNA1G, COL4A6, APAF1, CDC14B, DCAF8, CES3, ALAD, FGFR2,
LINC00574, CYP2D6, CLTC, GUCA2B, CR2, DNAAF1, ACTA1, GSTA1, ADRB3, DLX4, FBXW4P1, CNOT4, DAXX, CDC123, BCLAF1, AMH, GPX7, DSCC1, MYO1F, CENPC, PIP4K2B, GPM6A, ALDH18A1, HAMP, ADGRA2,
OR10J1, APPBP2, GK, NENF, CNIH1, GABPB1, HPCA, MYL9, CEACAM5, CRK, FCAR, C8A, DEGS1, ACTR5, IGF1R, CEP57, ATP5MG, EGFL6, H2AC8, H2AC6, ARAP3, ATRX, EIF3H, ADAM5, ATP5PB,
ARHGDIB, ELMO1, RPN1, CCL22, NTRK2, JMJD6, AGK, ARSB, ATP6V1D, ATP5MJ, DNAJC9, GAS7, ST6GALNAC2, PGM1, BCAT1, CDC25A, PUM2, PIGB

Set: CPC006 A375 24H-BRD-A62809825-10.0
